Organism: Homo sapiens
Source: Enrichr library LINCS L1000 Chem Pert
Set type: genes differentially expressed after treatment with a drug or compound
Resource: https://clue.io/

Up-regulated or higher (142):
- ABCE1 (ATP binding cassette subfamily E member 1)
- ABI2 (abl interactor 2)
- ACO2 (aconitase 2)
- ADCYAP1 (adenylate cyclase activating polypeptide 1)
- AKAP9 (A-kinase anchoring protein 9)
- AKIRIN2-AS1
- AKR1A1 (aldo-keto reductase family 1 member A1)
- AKR1B1 (aldo-keto reductase family 1 member B)
- AMDHD2 (amidohydrolase domain containing 2)
- ANGPTL2 (angiopoietin like 2)
- ANKRD10 (ankyrin repeat domain 10)
- ANXA4 (annexin A4)
- AP2S1 (adaptor related protein complex 2 subunit sigma 1)
- APOO (apolipoprotein O)
- AQP1 (aquaporin 1 (Colton blood group))
- ARHGAP28 (Rho GTPase activating protein 28)
- ARHGAP33 (Rho GTPase activating protein 33)
- ASIC2 (acid sensing ion channel subunit 2)
- ATP11A (ATPase phospholipid transporting 11A)
- ATP5F1D (ATP synthase F1 subunit delta)
- ATP6V0A1 (ATPase H+ transporting V0 subunit a1)
- BAP1 (BRCA1 associated deubiquitinase 1)
- BBX (BBX high mobility group box domain containing)
- BRWD1 (bromodomain and WD repeat domain containing 1)
- C11orf71 (chromosome 11 open reading frame 71)
- C1QA (complement C1q A chain)
- C1QB (complement C1q B chain)
- CA4 (carbonic anhydrase 4)
- CACNG5 (calcium voltage-gated channel auxiliary subunit gamma 5)
- CALD1 (caldesmon 1)
- CAPN10 (calpain 10)
- CARD8 (caspase recruitment domain family member 8)
- CASP10 (caspase 10)
- CCDC59 (coiled-coil domain containing 59)
- CCNC (cyclin C)
- CCND2 (cyclin D2)
- CCND3 (cyclin D3)
- CD44 (CD44 molecule (IN blood group))
- CEP104 (centrosomal protein 104)
- CEP72 (centrosomal protein 72)
- CEP76 (centrosomal protein 76)
- CEP85 (centrosomal protein 85)
- CETN1 (centrin 1)
- CFH (complement factor H)
- CHD8 (chromodomain helicase DNA binding protein 8)
- CHML (CHM like Rab escort protein)
- CHMP1B (charged multivesicular body protein 1B)
- CLEC10A (C-type lectin domain containing 10A)
- CLTB (clathrin light chain B)
- CNPY2 (canopy FGF signaling regulator 2)
- COG5 (component of oligomeric golgi complex 5)
- CST8 (cystatin 8)
- CSTF2T (cleavage stimulation factor subunit 2 tau variant)
- CTAGE11P (CTAGE family member 11, pseudogene)
- CYP46A1 (cytochrome P450 family 46 subfamily A member 1)
- DDB1 (damage specific DNA binding protein 1)
- DNAJC15 (DnaJ heat shock protein family (Hsp40) member C15)
- DPM2 (dolichyl-phosphate mannosyltransferase subunit 2, regulatory)
- DSTN (destrin, actin depolymerizing factor)
- DTNA (dystrobrevin alpha)
- DYNLT1 (dynein light chain Tctex-type 1)
- ECH1 (enoyl-CoA hydratase 1)
- EDEM3 (ER degradation enhancing alpha-mannosidase like protein 3)
- EHBP1 (EH domain binding protein 1)
- EID1 (EP300 interacting inhibitor of differentiation 1)
- EPS8L1 (EPS8 signaling adaptor L1)
- FBXO24 (F-box protein 24)
- FRY (FRY microtubule binding protein)
- GPR107 (G protein-coupled receptor 107)
- GRM5 (glutamate metabotropic receptor 5)
- GTF2E2 (general transcription factor IIE subunit 2)
- GULP1 (GULP PTB domain containing engulfment adaptor 1)
- HCG4B (HLA complex group 4B)
- HDAC6 (histone deacetylase 6)
- HEATR1 (HEAT repeat containing 1)
- HEMK1 (HemK methyltransferase 1, mitochondrial release factors N(5)-glutamine)
- HNF4A (hepatocyte nuclear factor 4 alpha)
- HNF4G (hepatocyte nuclear factor 4 gamma)
- HNRNPA3 (heterogeneous nuclear ribonucleoprotein A3)
- HSPG2 (heparan sulfate proteoglycan 2)
- IER3IP1 (immediate early response 3 interacting protein 1)
- IKBKB (inhibitor of nuclear factor kappa B kinase subunit beta)
- IKBKE (inhibitor of nuclear factor kappa B kinase subunit epsilon)
- ITGA4 (integrin subunit alpha 4)
- JPT2 (Jupiter microtubule associated homolog 2)
- JUN (Jun proto-oncogene, AP-1 transcription factor subunit)
- KDM3A (lysine demethylase 3A)
- KIF2C (kinesin family member 2C)
- KIF5C (kinesin family member 5C)
- KLK8 (kallikrein related peptidase 8)
- LAP3 (leucine aminopeptidase 3)
- LINC01565 (long independently transcribed non-coding RNA 1565)
- LST1 (leukocyte specific transcript 1)
- NABP1 (nucleic acid binding protein 1)
- NOP14-AS1 (NOP14 antisense RNA 1)
- NOS3 (nitric oxide synthase 3)
- NPC1 (NPC intracellular cholesterol transporter 1)
- NPHP4 (nephrocystin 4)
- NPTN (neuroplastin)
- NPTX1 (neuronal pentraxin 1)
- NPY (neuropeptide Y)
- NUDT7 (nudix hydrolase 7)
- NUP85 (nucleoporin 85)
- NUSAP1 (nucleolar and spindle associated protein 1)
- OXSR1 (oxidative stress responsive kinase 1)
- PEX1 (peroxisomal biogenesis factor 1)
- PLEKHM1 (pleckstrin homology and RUN domain containing M1)
- POLR1C (RNA polymerase I and III subunit C)
- PPIL2 (peptidylprolyl isomerase like 2)
- PPP1CA (protein phosphatase 1 catalytic subunit alpha)
- PPP1R26 (protein phosphatase 1 regulatory subunit 26)
- PPP2R5C (protein phosphatase 2 regulatory subunit B'gamma)
- PRCP (prolylcarboxypeptidase)
- PRX (periaxin)
- PSMA2 (proteasome 20S subunit alpha 2)
- PTMA (prothymosin alpha)
- PTPN18 (protein tyrosine phosphatase non-receptor type 18)
- PTPN22 (protein tyrosine phosphatase non-receptor type 22)
- PTPRF (protein tyrosine phosphatase receptor type F)
- PURA (purine rich element binding protein A)
- PWP1 (PWP1 homolog, endonuclein)
- RAB3GAP2 (RAB3 GTPase activating non-catalytic protein subunit 2)
- RADX (RPA1 related single stranded DNA binding protein, X-linked)
- REG1CP (regenerating family member 1 gamma, pseudogene)
- RGL2 (ral guanine nucleotide dissociation stimulator like 2)
- SH3BP5 (SH3 domain binding protein 5)
- SLC26A1 (solute carrier family 26 member 1)
- SLC35A1 (solute carrier family 35 member A1)
- SLC5A6 (solute carrier family 5 member 6)
- SMYD3 (SET and MYND domain containing 3)
- SPR (sepiapterin reductase)
- SYK (spleen associated tyrosine kinase)
- TAF6 (TATA-box binding protein associated factor 6)
- TMT1A (thiol methyltransferase 1A)
- TNFRSF9 (TNF receptor superfamily member 9)
- TRIM13 (tripartite motif containing 13)
- UBQLN2 (ubiquilin 2)
- UTP14A (UTP14A small subunit processome component)
- XBP1 (X-box binding protein 1)
- XPNPEP1 (X-prolyl aminopeptidase 1)
- ZNF16 (zinc finger protein 16)
- ZNF91 (zinc finger protein 91)

Down-regulated or lower (143):
- ATP9A (ATPase phospholipid transporting 9A)
- BLOC1S1 (biogenesis of lysosomal organelles complex 1 subunit 1)
- AHNAK (AHNAK nucleoprotein)
- AMIGO2 (adhesion molecule with Ig like domain 2)
- BLMH (bleomycin hydrolase)
- CANT1 (calcium activated nucleotidase 1)
- EGR1 (early growth response 1)
- B3GALT1 (beta-1,3-galactosyltransferase 1)
- CPA4 (carboxypeptidase A4)
- CHD3 (chromodomain helicase DNA binding protein 3)
- DHRS11 (dehydrogenase/reductase 11)
- ACTL7A (actin like 7A)
- NOC2L (NOC2 like nucleolar associated transcriptional repressor)
- ACAN (aggrecan)
- ANKRD12 (ankyrin repeat domain 12)
- ADAR (adenosine deaminase RNA specific)
- CEP350 (centrosomal protein 350)
- BLNK (B cell linker)
- FUBP1 (far upstream element binding protein 1)
- PPP2R5D (protein phosphatase 2 regulatory subunit B'delta)
- CLN3 (CLN3 lysosomal/endosomal transmembrane protein, battenin)
- PRR5 (proline rich 5)
- GALNT6 (polypeptide N-acetylgalactosaminyltransferase 6)
- DLGAP5 (DLG associated protein 5)
- CD24 (CD24 molecule)
- PAK6 (p21 (RAC1) activated kinase 6)
- ADH5 (alcohol dehydrogenase 5 (class III), chi polypeptide)
- SINHCAF (SIN3-HDAC complex associated factor)
- DPM3 (dolichyl-phosphate mannosyltransferase subunit 3, regulatory)
- AKAP13 (A-kinase anchoring protein 13)
- IL1B (interleukin 1 beta)
- DDX19A (DEAD-box helicase 19A)
- ATP2A3 (ATPase sarcoplasmic/endoplasmic reticulum Ca2+ transporting 3)
- ADCK2 (aarF domain containing kinase 2)
- EBNA1BP2 (EBNA1 binding protein 2)
- DHRS2 (dehydrogenase/reductase 2)
- ELK4 (ETS transcription factor ELK4)
- JMJD7 (jumonji domain containing 7)
- GABRP (gamma-aminobutyric acid type A receptor subunit pi)
- LYRM1 (LYR motif containing 1)
- DOCK6 (dedicator of cytokinesis 6)
- JPT2 (Jupiter microtubule associated homolog 2)
- HTR3A (5-hydroxytryptamine receptor 3A)
- DCAF7 (DDB1 and CUL4 associated factor 7)
- COASY (Coenzyme A synthase)
- GSTZ1 (glutathione S-transferase zeta 1)
- PSMC6 (proteasome 26S subunit, ATPase 6)
- CDK9 (cyclin dependent kinase 9)
- ADAMTS9 (ADAM metallopeptidase with thrombospondin type 1 motif 9)
- SNHG20 (small nucleolar RNA host gene 20)
- GPRASP3 (G protein-coupled receptor associated sorting protein family member 3)
- PPWD1 (peptidylprolyl isomerase domain and WD repeat containing 1)
- WBP1L (WW domain binding protein 1 like)
- FAM163A (family with sequence similarity 163 member A)
- HAND2 (heart and neural crest derivatives expressed 2)
- PPP1R7 (protein phosphatase 1 regulatory subunit 7)
- CLUL1 (clusterin like 1)
- USP14 (ubiquitin specific peptidase 14)
- H2BC8 (H2B clustered histone 8)
- GAR1 (GAR1 ribonucleoprotein)
- GABPB1-IT1 (GABPB1 intronic transcript)
- SKIC8 (SKI8 subunit of superkiller complex)
- EML3 (EMAP like 3)
- PIP4K2C (phosphatidylinositol-5-phosphate 4-kinase type 2 gamma)
- CENPC (centromere protein C)
- ALX4 (ALX homeobox 4)
- TMEM230 (transmembrane protein 230)
- FPR1 (formyl peptide receptor 1)
- DSP (desmoplakin)
- ABHD6 (abhydrolase domain containing 6, acylglycerol lipase)
- IGF2R (insulin like growth factor 2 receptor)
- GAS2L1 (growth arrest specific 2 like 1)
- SKIC2 (SKI2 subunit of superkiller complex)
- HFE (homeostatic iron regulator)
- ASTN1 (astrotactin 1)
- CCHCR1 (coiled-coil alpha-helical rod protein 1)
- CPNE6 (copine 6)
- CEP135 (centrosomal protein 135)
- H3C7 (H3 clustered histone 7)
- BNC2 (basonuclin zinc finger protein 2)
- DCPS (decapping enzyme, scavenger)
- TACC2 (transforming acidic coiled-coil containing protein 2)
- PRB1 (proline rich protein BstNI subfamily 1)
- RPP38 (ribonuclease P/MRP subunit p38)
- DDX6 (DEAD-box helicase 6)
- AKAP7 (A-kinase anchoring protein 7)
- AHCYL2 (adenosylhomocysteinase like 2)
- KCND3 (potassium voltage-gated channel subfamily D member 3)
- HESX1 (HESX homeobox 1)
- ASB4 (ankyrin repeat and SOCS box containing 4)
- HLA-DRA (major histocompatibility complex, class II, DR alpha)
- MISP (mitotic spindle positioning)
- RIGI (RNA sensor RIG-I)
- GJB3 (gap junction protein beta 3)
- COPB2 (coat protein complex I subunit beta 2)
- CCNK (cyclin K)
- NAV2 (neuron navigator 2)
- ENPP1 (ectonucleotide pyrophosphatase/phosphodiesterase 1)
- DNAJC12 (DnaJ heat shock protein family (Hsp40) member C12)
- SUGCT (succinyl-CoA:glutarate-CoA transferase)
- JADE2 (jade family PHD finger 2)
- FAM174B (family with sequence similarity 174 member B)
- EIF1 (eukaryotic translation initiation factor 1)
- GML (glycosylphosphatidylinositol anchored molecule like)
- HEG1 (heart development protein with EGF like domains 1)
- MELK (maternal embryonic leucine zipper kinase)
- TAT (tyrosine aminotransferase)
- GFPT1 (glutamine--fructose-6-phosphate transaminase 1)
- PIK3R4 (phosphoinositide-3-kinase regulatory subunit 4)
- ICAM3 (intercellular adhesion molecule 3)
- FOXO4 (forkhead box O4)
- CLOCK (clock circadian regulator)
- ZNHIT2 (zinc finger HIT-type containing 2)
- ASMT (acetylserotonin O-methyltransferase)
- BBIP1 (BBSome interacting protein 1)
- CASKIN2 (CASK interacting protein 2)
- FSHB (follicle stimulating hormone subunit beta)
- LPGAT1 (lysophosphatidylglycerol acyltransferase 1)
- GRIN1 (glutamate ionotropic receptor NMDA type subunit 1)
- APMAP (adipocyte plasma membrane associated protein)
- GABBR2 (gamma-aminobutyric acid type B receptor subunit 2)
- DST (dystonin)
- EIF3K (eukaryotic translation initiation factor 3 subunit K)
- TMEM109 (transmembrane protein 109)
- GABRR2 (gamma-aminobutyric acid type A receptor subunit rho2)
- RPAP1 (RNA polymerase II associated protein 1)
- DIMT1 (DIM1 rRNA methyltransferase and ribosome maturation factor)
- METTL4 (methyltransferase 4, N6-adenosine)
- TBX3 (T-box transcription factor 3)
- CSNK1A1 (casein kinase 1 alpha 1)
- PTK2B (protein tyrosine kinase 2 beta)
- CDC14B (cell division cycle 14B)
- COX7A2 (cytochrome c oxidase subunit 7A2)
- ABCG1 (ATP binding cassette subfamily G member 1)
- SHLD2 (shieldin complex subunit 2)
- AASDHPPT (aminoadipate-semialdehyde dehydrogenase-phosphopantetheinyl transferase)
- DNAJB5 (DnaJ heat shock protein family (Hsp40) member B5)
- NPRL2 (NPR2 like, GATOR1 complex subunit)
- PLA2G4A (phospholipase A2 group IVA)
- CD81 (CD81 molecule)
- APOBEC1 (apolipoprotein B mRNA editing enzyme catalytic subunit 1)
- XPNPEP3 (X-prolyl aminopeptidase 3)
- IFT74 (intraflagellar transport 74)

Gene set: CPC017 A549 24H-digoxin-10.0
